Gene list: ISL2
Species: Homo sapiens
Database: Harmonizome dataset CM4AI KOLF21J CRISPRi Gene Perturbation Atlas
Description: ISL LIM homeobox 2.  (NCBI Entrez Gene Database, 64843)
Set type: gene perturbation
Association: gene-gene perturbation associations by differential expression of gene A following perturbation of gene B
Measurement: gene expression by RNA-seq

Increased expression (244):
CCL25 MFAP4 NRGN SH2D6 CSF1 CNGB3 TMEM151A SELL MAGIX CCNB3 MS4A13 GNG8 ARHGDIG PRSS55 IRF7 TMPRSS11D BTNL8 PLEKHG7 ASAH2 MORN5 CFAP141 PBOV1 HIGD2B PLA2G2C KCNRG
NAPSA VTN ADAMTSL5 SCN2B FCGR1A CYTIP LBHD1 ADAMTSL2 UBA7 SLC3A1 C9orf152 SYCP2 P2RY6 TDRD9 TSSK4 GNAT2 TMEM176B TM4SF1 RSPO3 MUSK TNFSF18 LILRB1 HSD3B2 SKOR1 ADTRP
GSTM5 CLEC5A GPR22 CYP4A11 TNIP3 AFM OGN PNMA5 NCF1 WFDC11 GDNF SCRG1 REELD1 TCERG1L DUSP9 TMEM40 MIOX GCSAM UGT2B4 ABCA8 OR7D2 SLC22A8 CNTN6 CAPN3 ZAR1
CIMAP1B SMIM43 CALHM4 ARMH2 PPDPFL ATP5MGL CCDC198 NSG2 EIF2S3B SELE IL16 PRG4 ZAR1L DMBX1 C1orf162 TMEM236 SPMIP7 BBS5 TUBA3E PCDHB11 DMP1 PRB4 OASL MYH13 MYH15
LRRC73 PLEK2 PABPC1L2A RGS21 GLIPR1L2 CLDN22 CCR9 SLC12A3 KCNT1 RNF113B FOXD1 CX3CR1 TEX35 DQX1 ETNPPL S100Z CTAGE4 ANKRD61 TIGD3 SLC7A9 TRADD NIPAL4 LCT EDN3 C10orf90
OR14A16 ROM1 USP17L7 PRSS50 PRSS57 SLC40A1 DNAJB13 MRLN CPA2 CLEC4D CBX8 IDI2 SEL1L2 EFCC1 GPRC6A LMX1A CXorf58 NPY2R SMPD1 TMEM255A UBXN10 CTSF FOXE3 TP53AIP1 DHH
FSHR ZC3H11D UTS2R ANKRD55 HTR1B OTOP2 PHACTR3 TGM4 RPEL1 FAM9B ARID5B LY6G6D G6PC2 OR51A4 RBP4 CD3G CLEC2B ISLR2 CLEC14A R3HDML PTGS1 MYO1A TAS2R13 GNRHR METTL21C
IL1RAP CLDN23 IL6ST LSM12 TMEM80 PIGQ GPRC5C ZNF343 VWA1 COPE SCML2 MEOX1 DNAJB7 QPRT LSM8 PRPF40A CCDC177 MEGF10-DT ASB7 CRAT H2BC15 SH3GLB2 SKAP1 PGM3 PGM2L1
APLN CDK16 HSD11B1L UBP1 NRTN FAM199X TMEM14C P4HB LETM1 SHANK1 CMC4 HMOX2 CCDC141 BTBD6 HILPDA GH2 CCDC194 GAGE10 AKR1C1 PROB1 MSC SULT1A3 SERPINI2 INHA MINDY4B
WHR1 ZFP30 RAB42 KXD1 STK38 CNN3 CDHR3 KLF3 FBXO27 H3C8 UCP2 SLC2A7 ZNF799 TSPAN17 SAE1 PSIP1 VPS11 SLC19A3 BAP1

Decreased expression (117):
GABRR1, ULBP3, PAG1, COL5A3, SLC5A8, IL18BP, KCNK4, ABCG8, ARMCX5-GPRASP2, SPTBN5, PCDHGB1, FPGT, EBF2, CD1D, KIF12, IL32, BCAS1, LRRC61, SCNN1G, PEAR1, SERPINE1, CARD6, MAGEA4, FAM153A, OXGR1,
BHLHA15, ADRA2B, FYB2, CITED1, SEMA3G, ELFN1, AHNAK2, PCDH17, THPO, EDN1, ANKRD65, NOX3, CXCR4, IRX1, TYW3, SCO1, RETREG3, STAP2, SLC9B1, ALG14, DACT2, NPEPPS, PPIL2, RMDN1, SPINT2,
NCAM2, PSD4, NACAD, FES, SPRYD3, MATR3, SGMS1, ANGPT4, PCDH1, TRANK1, FDXACB1, CLPSL1, TUBA8, PTAR1, CA3, FKBPL, DRC3, TSPAN31, EGLN1, ADAM32, MAN2B2, CLTB, CRIPTO3, UNC80, CCDC63,
CNNM1, ABTB1, C2CD4C, C3, TSLIG3C, PPARG, PELP1, ZNF649, KIF26A, MT1F, ZMYM1, STRN4, DAND5, SLC25A26, SFRP4, CUL5, GABRD, TRAF6, HLA-E, AMMECR1L, ARL14EP, LYPD6, APTX, KCNE5, CPEB1,
LITAF, HSH2D, ACOT13, JADE1, SMG5, TXNDC17, HEATR6, CTDSPL2, CCDC184, LYPD6B, RAMAC, CPT1B, LRTM1, TRDN, SENP6, WFS1, EPHA3
